# Sulfathiazole-2629 mg/kg in Water-Rat-Kidney-5d

Organism: Rattus norvegicus
Source: Enrichr library DrugMatrix
Set type: genes differentially expressed in rat or human cells and tissues after a compound
Resource: https://ntp.niehs.nih.gov/drugmatrix/

Up-regulated or higher (364):
Abhd14b, Acaa1b, Acaa2, Acadm, Acox1, Acp5, Acta2, Adh1c, Adi1, Adora3, Adss2, Agrn, Ak3, Ak4, Akr1a1, Alad, Aldh6a1, Anapc2, Anp32e, Apoe, Araf, Aspg, Atf3, Atp1b1, Atp1b3,
Atp5f1d, Atp5mc2, Atp5mc3, Atp5pb, Atp6v1c1, Banf1, Bcap31, Bdh2, Bri3, Bsg, Btbd2, Btf3, Btg2, C17h6orf62-ps1, Calm3, Camta2, Canx, Ccdc47, Ccn2, Ccni, Cd63, Cd74, Cdh1, Cdk19, Cdkn1a,
Ces1c, Cfl1, Chd1l, Chd7, Chpt1, Chrna1, Chst10, Cib1, Cisd1, Clcn1, Cldn3, Clic4, Cmbl, Cmpk1, Cnpy3, Coa5, Col4a1, Comt, Copa, Copb2, Cox18, Cpeb4, Cpq, Cpt1a, Crem,
Cryab, Csad, Csde1, Csrp1, Ctbp1, Ctdsp1, Cth, Ctsc, Ctsd, Ctsl, Ctss, Cubn, Cux1-ps1, Cxcl10, Cxcl16, Cyb5a, Cyp2e1, Cyp4a8, Dab2ip, Dapk1, Dcph1, Ddx27, Decr1, Dhtkd1, Dmgdh,
Dpp4, Dsp, Dusp2, Dusp7, Eci3, Eef1b2, Ehhadh, Emc3, Epb41l5, Ephx1, Eps8, Ethe1, Etnk1, Ezr, Fam111a, Fbp1, Fbxl5, Fcgrt, Fhl1, Fkbp5, Fmo1, Folr1, Ftcd, G6pd, Gabarap,
Gadd45a, Gamt, Gars1, Gatm, Gclc, Gdf15, Gdi2, Ggh, Glmp, Glod5, Glul, Glyatl2, Gnb1, Gpx3, Grn, Gsta2, Gstp1, Gstt3, Hadh, Hand1, Hao2, Hcfc1r1, Herpud1, Hibadh, Hipk1,
HIST1H4B, Hmga2, Hmgn1, Hnrnpk, Hp1bp3, Hpcal1, Hpgd, Hpn, Hrg, Hsf1, Hypk, Igfbp3, Il33, Inhbe, Isg20l1, Ivns1abp, Kcna2, Kiaa1191, Klf15, Pnp, Kmo, Lamp1, Lamtor1, Larp4b, Ldha,
Litaf, LOC120102456, Lrpap1, Lypla2, Macir, Macrod1, Maf1, Mag, Manba, Map2k1, Mgat3, Mgll, Mgp, Mgst1, Mif, Minpp1, Mllt6, Mmp11, Mrfap1, Mrps35, Mrps5, Msh2, Mtm1, Mtmr6, Myh9,
Napa, Ndel1, Ndfip1, Ndrg1, Nherf1, Ninj1, Nit1, Nit2, Nlgn2, Nlrp6, Nme1, Nme3, Nop53, Npc2, Npm1, Nptxr, Nudt16l1, Nus1, P4hb, Pabir1, Pah, Pawr, Pbld1, Pcbp1, Pck1,
Pdk2, Pecr, Per1, Perp, Pex11a, Pgam1, Pgap6, Pgrmc1, Pigr, Plac8, Plau, Plbd2, Plekhb2, Pllp, Plpbp, Pnpla2, Pold4, Pole4, Popdc2, Ppcs, Ppfia4, Ppm1b, Ppp1cb, Ppp2ca, Ppp2r1b,
Prdx1, Psat1, Psma1, Psmd3, Tep1, Ptgds, Pttg1ip, Pxmp4, Pyroxd2, Rab11b, Rab11fip5, Rab29, Rack1, Rai14, Ranbp1, Rapgef5, Rbpms2, Retsat, Rheb, Rida, Rin2, Rmnd5a, Rnf5, Rnps1, Rock2,
Rpl10, Rpl29, Rpl6, Rps3a, Rps8, Rraga, RT1-Da, Scn4a, Sdhb, Sec11a, Sec31a, Selenbp1, Selenop, Serp1, Sert1, Sgta, Shmt2, Slc20a1, Slc22a1, Slc22a5, Slc25a3, Slc25a33, Slc27a2, Slc2a2, Slc37a4,
Slc38a3, Slc3a1, Slc48a1, Slc6a13, Slc6a18, Slc7a7, Slc7a9, Slco1a8, Smagp, Smim14, Snx3, Snx5, Sod1, Spp1, Spsb1, Sptbn1, Src, Srsf5, Srxn1, Stat3, Stmp1, Sult1a1, Sult1c2a, Tacr1, Taldo1,
Tcea3, Tff3, Thada, Thnsl2, Timcc, Tmbim6, Tmed2, Tmem176a, Tmem205, Tmem252, Tmt1a, Tnfrsf12a, Tns1, Tomm22, Tpm4, Tpt1, Tram1, Trim28, Tsc22d1, Tsku, Tst, Txnip, Ube2l3, Ube2z, Ugdh,
UGT1A6, Unc5a, Upb1, Use1, Usp2, Vdac2, Vmp1, Vnn1, Vps51, Wbp2, Wfdc2, Ywhag, Zfp36, Zfp638

Down-regulated or lower (236):
Park7, Vegfa, Ccdc126, Clns1a, Pdpk1, Tardbp, Timm10, Dnpep, Mtarc2, Vdac3, Atp6v1f, Sdcbp, Flna, Echdc2, Akr1b1, Tnc, Chchd3, Rpsa, Sub1, Atp2b1, Micos10, Ndufb5, Acat1, Hspa8, Mcrip2,
Cycs, Cotl1, Inmt, Glb1, LOC100125365, Uqcc2, Cops6, Mpc1, Anpep, Fbln5, Psmb3, Sostdc1, Psph, Krt7, Ibsp, Rps15, Atrnl1, Lactb2, Stt3b, Klf9, Mrpl16, Tyrobp, Dnajc15, Slc25a30, Fuom,
Acy1, Nrep, Bkgd, Gja1, Immt, Luc7l2, Uba2, Bckdhb, Nedd8, Gpr21, Rpl39, Hspe1, Egf, Ankrd13c, Ubl3, Rpl32, Txn1, Laptm4b, Ip6k1, Msrb1, Rbp1, Ndufa5, Col6a3, Psma5, Epcam,
Ppp1r1a, Gal, LOC103690178, Tagln2, Pitpnb, Snrnp27, Acadvl, Nfe2l2, Mrpl18, Gbe1, Cwc27, Prph, Lrp2, Klc1, Prps1, Tmed7, Bola1, Stmn1, Acsm2, Ndufb8, Prelid1, Dcxr, Ran, Ddc, Pmpca,
Nme2, Uqcrc2, Slc25a4, Psmc2, Rps17, Ndufb11, Nid2, Bpnt1, Slc19a1, Selenof, Ndufb7, Fxyd2, Rps20, Mrps25, Mrpl27, Calml4, Prodh2, Pcca, Cops9, Mxd4, Atp5mc1, Gfm1, Rmi1, Sdf4, RGD1565157,
Coprs, Nudt7, Armc5, Fmc1, Ldhal1, Uqcrh, Psmd6, Ppa1, Ccl2, Alas2, Apcs, Alcam, St3gal5, Son, Lamp2, Eln, Rbbp6, Marcks, Anxa1, Ankrd10, Idi1, Uty, Tgoln2, Zfp36l1, Chordc1,
Atp5mf, Arl6ip5, Cand1, Dlat, Tfrc, Mdh2, Mrpl53, Rbis, Mrpl28, Ncbp1, Igfbp5, Gucy1b2, Tubb4b, Rreb1, Marchf6, Acadl, Cxxc5, Urod, Kctd6, Reep6, Selenow, Sparc, Rps6, Rps19, Fahd2a,
Gpm6a, Pacc1, Nomo1, Tbca, Echdc1, Spp2, Mrps7, Ivd, Pcolce, Akr7a3, S100a4, Thap4, Pfdn5, Rpl12, Cavin2, Ints13, Acsl4, Fos, Kank1, Pdcd6ip, Atp6ap2, Mtx2, Dus1l, Abcc1, Tpm2,
LOC690109, Atp5po, Msl2, Notch2, Pgcka1, Dio1, Mrps23, Ren, Osgin1, Atp5f1a, Secisbp2l, Mrps33, Defb1, Tceal9, Tcp1, Agxt2, Gsta3, Apoo, HIAT1, Cox7b, Washc3, Babam2, Ccdc17, Ctsh, Polr2f,
Cxcl12, Dpp7, Cops4, Ndufv2, Xpo7, Baz1b, Nr1h2, Irf2bpl, Cltrn, Grhpr, Enpep
